Gene list: GSE216538_5_v_2_mrs2_mouse
Species: Mus musculus (genes given as human orthologs)
Database: Harmonizome dataset RummaGEO Gene Perturbation Signatures
Description: wt cd l whole liver chow diet vs ko wd l whole liver mrs2 western diet (RummaGEO, )
Study: GSE216538
Link: https://rummageo.com/term-search?q=GSE216538
Set type: gene perturbation
Association: gene-gene perturbation associations by differential expression of genes across RNA-seq samples from NCBI GEO
Measurement: gene expression by RNA-seq

Increased expression (14):
MPPED2, MAMDC2, SACK1E, ZNF518B, GPR37L1, ADAMTS16, MMEL1, SRD5A1, ABCG8, DCAKD, ABCG5, ADCY10, PYGL, NEUROD2

Decreased expression (25):
- PCSK9 (proprotein convertase subtilisin/kexin type 9)
- RPS10 (ribosomal protein S10)
- RPL17 (ribosomal protein L17)
- RPL35 (ribosomal protein L35)
- TM7SF2 (transmembrane 7 superfamily member 2)
- RPS16 (ribosomal protein S16)
- ALDOC (aldolase, fructose-bisphosphate C)
- RPL19 (ribosomal protein L19)
- ZNF483 (zinc finger protein 483)
- MICOS13 (mitochondrial contact site and cristae organizing system subunit 13)
- RPS20 (ribosomal protein S20)
- PDZK1IP1 (PDZK1 interacting protein 1)
- RPL4 (ribosomal protein L4)
- RPS8 (ribosomal protein S8)
- RPS25 (ribosomal protein S25)
- TMEM121B (transmembrane protein 121B)
- KIAA2012 (KIAA2012)
- SCPEP1 (serine carboxypeptidase 1)
- PPIA (peptidylprolyl isomerase A)
- RPL23 (ribosomal protein L23)
- RPL30 (ribosomal protein L30)
- BEX2 (brain expressed X-linked 2)
- GALNT11 (polypeptide N-acetylgalactosaminyltransferase 11)
- LBR (lamin B receptor)
- COL25A1 (collagen type XXV alpha 1 chain)
